# DDR1 knockdown 96h A549

Organism: Homo sapiens
Source: Enrichr library L1000 Kinase and GPCR Perturbations
Set type: genes differentially expressed after knockdown, knockout, mutation or overexpression of the named gene
Resource: https://clue.io/

Up-regulated or higher (300):
A4GNT, AANAT, ABHD17A, ACKR4, ACOX3, ADAM3A, ADAP2, ADCYAP1R1, ADD2, ADGRL2, ADRA1D, AGGF1, ALX3, ANGPTL8, ANKRD36BP2, ANKRD40CL, ANO2, APC2, ARHGAP6, ARHGEF38, ARL15, ATP6AP2, ATP8B3, AVPR1A, B3GALT1,
B3GALT5, BORCS6, BRINP1, BRSK2, BTG2, C5AR2, CA5BP1, CACNA1E, CACNG3, CALCR, CAMK1G, CAMK2A, CAPN11, CCDC82, CDADC1, CDH9, CDK3, CDK5R2, CEP41, CFAP410, CHRNA4, CHRNB4, CLCA3P, CLSPN, CNGB1,
CNOT4, COL19A1, CPLANE1, CREB1, CRX, CRYAA, CRYBA4, CRYBB1, CSNK1E, CTBP2, CYP3A43, DAGLA, DCUN1D2, DKFZP434C153, DLGAP1, DNAJC28, DTNA, DUX4L8, DYM, E2F4, EMX1, ENTPD3, ENTPD7, ENTREP2, ERC2-IT1,
ERVMER34-1, EXOC6B, FAM135A, FAM90A1, FBXL7, FBXW10B, FCGR1A, FFAR3, FGF12, FGFR1, FOXO4, FTO, GAB1, GAD2, GHSR, GJA5, GPR12, GPR153, GPR75, GPRC5D, GRIA1, GRID2, GRIN2A, GRIN2B, GRIN2C,
GRM5, GUCY1A2, H2BC13, HBP1, HCG4, HCG4B, HCRTR1, HES2, HIF3A, HNF4A, HOXA3, HPCA, HTR2A, IAPP, IFNA5, IFT54, IGSF9B, IMPG1, INHBC, IRGQ, ITSN1, JAK3, JUNB, JUND, KCNA1,
KCNB1, KCNB2, KCNH6, KCNK10, KCNK13, KCNV1, KDM3A, KHDRBS2, KIAA0319, KIAA1549L, KIAA1654, KIF25-AS1, KIF26B, KIR2DS3, KIR2DS4, KIR3DL1, KLF17P1, KLF3, KLHDC3, KLHL28, KLHL35, KRT83, LATS1, LINC00652, LINC01587,
LMAN2, LOC100130354, LOC100287387, LOC100505960, LOC100507164, LOC100508797, LOC729164, LRRN2, MAGEB1, MAN1A2, MAP2K7, MAPK8IP3, MASP1, MAU2, MBTPS1, MC3R, MED14, MED9, MEOX2, MKNK1, MMP27, MSI1, MTAP, MTMR7, NAG18,
NEU2, NEUROG3, NF1, NLRP3, NOL7, NPVF, NR5A1, NRAP, OPRD1, OPRPN, OR10J1, OR11A1, OR12D3, OR1E1, OR2B2, OR2F2, OR7A10, OTOF, PARP8, PBOV1, PCDH11X, PCDH11Y, PCDHB8, PCDHGA11, PDE12,
PDE6C, PDGFB, PDIA2, PHIP, PITPNM3, PKDREJ, PLAAT2, PLLP, PPARA, PPBPP2, PPP2CB, PPP2R5A, PPP4R4, PPY2P, PRG3, PRKG1, RAB33B, RAB40A, RAB6A, RAB9BP1, RARS2, RB1, RBPJL, RGS6, RHBDL1,
RIMS1, RMDN3, ROCK1, RPAP2, RPS6KA6, RREB1, RUNX1T1, SARDH, SENP5, SIGLEC8, SIX6, SLC2A11, SLC2A4, SLC38A7, SLC6A7, SMIM2, SNAPC4, SNTG2, SNX13, SNX16, SOHLH2, SOX18, SP3P, SPAM1, SPATA31F2P,
SRP14, ST8SIA3, SYN2, SYT12, TACR3, TAF1, TAF13, TAF9B, TAS2R16, TAS2R9, TBR1, THAP9, THPO, TLL1, TMEM151B, TMEM40, TMEM8B, TNP2, TP53TG1, TP63, TRAPPC13, TRMT44, TTC22, UPF1, UPK2,
USP53, VHL, WNT11, WNT6, WRNIP1, WSCD2, XIAP, ZIM2, ZNF221, ZNF225, ZNF268, ZNF41, ZNF44, ZNF460, ZNF471, ZNF571, ZNF674, ZNF695, ZNF749, ZNF778, ZNF780B, ZNF81, ZSCAN2, ZSCAN26, ZXDB

Down-regulated or lower (300):
SCNN1G, GINS1, C12orf43, MYH6, WDR44, IPO4, NACA2, CCDC28B, FCN2, OAZ3, RAD54L, SLC44A4, LDHAL6B, CDC25C, OSGEPL1, OGFOD2, KIF1C, DNAJC9, SH3BP1, LOC100129648, PGAP2, HAUS5, CRYBB3, CRY1, LYZL6,
ESPN, TP53TG5, GTSE1, CACNG1, LIMK1, CEP192, PFN1, MATN4, CENPF, TUBB6, NAGLU, BMP5, BAD, FOXD2, RNF8, CENPM, FOXN1, GMEB1, DTYMK, UTP18, KLHL22, BUB1, RPS10, IL17RC, BABAM2,
ZNF672, CYP2C18, ST8SIA2, NUP62CL, CCDC51, ARL1, H2AX, MGLL, FOXO3, DNM2, PRDM5, ADAM20, ARFRP1, RPS23, NOC4L, FBXO24, ERI2, PAK4, PPP1R2C, SMYD5, SULT2B1, LOC730227, AAGAB, SMC4, CRYGC,
MAPKAP1, EFCAB11, PHGDH, NCAPH2, RPSA, FANCC, TINF2, GPR135, MRPS16, KALRN, SDHB, RFC3, PLK4, ZNF146, KRT9, ANAPC5, HGH1, B4GALT4, ANXA2, ENTPD2, TBP, POLR2C, DAG1, NDUFB1, CCIN,
PTDSS2, RCC1, PPIH, PIGO, SUZ12, CTSZ, RPS19, IRGC, SPCS1, TIMM9, OR10C1, MNX1, RPS18, NRF1, LRRC31, NOL9, EEF1G, APBB1, KIF4A, IL24, C1orf174, MIIP, ACADS, SLC7A5, SCTR,
TMPO, TRAIP, STOML1, KIR3DX1, RAD51, ITGA3, LOC81691, HEMK1, GNA14, SLC25A21, FAM66D, UNC5B, PRM1, BCL7B, KCNK7, COA7, ENOPH1, EZH2, EXOG, RECQL4, NUDT1, DUX1, TMCO1, GTF2A2, GABRR2,
PSME2, OSM, HMGB1, POU6F1, MCUR1, KNTC1, CCDC86, COPS3, PIMREG, HNF1A, ATP9B, PUF60, AMELY, HTR5A, CDT1, CCHCR1, NUP210, DTL, TIMELESS, LHPP, ATAD3A, CPSF7, SS18L2, PHTF2, CRYM,
GMFB, AIMP2, STUB1, NPHP4, SMPD1, FGF6, GPR107, COQ2, PSMC3IP, ITPR3, KIF2C, ETV4, BLOC1S1, RPL15, C16orf95, PHLDB1, CHRNA6, CAAP1, PARP1, MTHFR, ZNF174, ABCG4, DMAC2L, TOLLIP, CHAF1B,
CENPA, KIF20B, POLA2, LRRC20, ROR1, CLIP4, AGFG2, HTR1D, RNF126P1, NEK4, C11orf21, SEC22A, H4C4, ELOVL1, NISCH, YIF1B, KCNAB3, RPLP1, RPS29, MUTYH, PACS2, HIRIP3, MPI, C11orf24, ACTR6,
CCDC106, RNASEH2A, AP4S1, CYREN, KIF2A, ZNF280B, INF2, CACNG5, PCNX2, CYLC1, TEDAR, GP2, ACRV1, PUS1, KDM4D, FOXM1, ASAP3, MEST, ARAP1, EEF1D, RPN1, SASH1, BBS4, SIRPB1, SPAG5,
CHAF1A, HJURP, GPN1, MKI67, ELP3, GAB2, AKAP4, KLHDC10, MICAL1, SMARCD1, HCN2, CYP4F12, BRCA1, SART3, PKD2L1, FAAP100, SCLY, KCNC2, H4C6, SLC5A7, PKMYT1, ZSCAN12, CCDC22, ATP6V0A2, DEGS1,
LGALS1, COTL1, BIRC5, CCDC70, LHX5, TNP1, AFTPH, PYCR1, TTLL4, MTA2, CHMP6, OR5I1, PRKAR2A, NOC3L, CNGB3, TRIB3, CENPN, ANAPC15, LRCH4, UXT, ZNF197, LSM3, ODF2, TROAP, PADI1
